# BRD-K13094524_PFI-1_A375_24_h_3.33_um

Organism: Homo sapiens
Source: Harmonizome dataset LINCS L1000 CMAP Signatures of Differentially Expressed Genes for Small Molecules
Set type: small molecule perturbation
Association: gene-small molecule associations by differential expression of gene following small molecule perturbation
Measurement: gene expression by L1000 assay

Increased expression (70):
- FZD5 (frizzled class receptor 5)
- EFNB2 (ephrin B2)
- DSP (desmoplakin)
- MMP3 (matrix metallopeptidase 3)
- ASAH1 (N-acylsphingosine amidohydrolase 1)
- MMP10 (matrix metallopeptidase 10)
- ALDH2 (aldehyde dehydrogenase 2 family member)
- DKK3 (dickkopf Wnt signaling pathway inhibitor 3)
- PLPP3 (phospholipid phosphatase 3)
- HTRA1 (HtrA serine peptidase 1)
- TMT1A (thiol methyltransferase 1A)
- G6PD (glucose-6-phosphate dehydrogenase)
- TXNIP (thioredoxin interacting protein)
- MMP12 (matrix metallopeptidase 12)
- 1060P11.3
- IDO1 (indoleamine 2,3-dioxygenase 1)
- DAAM1 (dishevelled associated activator of morphogenesis 1)
- ZFP36 (ZFP36 zinc finger CCCH-type)
- MID1 (midline 1)
- CDH1 (cadherin 1)
- CD24 (CD24 molecule)
- F3 (coagulation factor III, tissue factor)
- DDX3Y (DEAD-box helicase 3 Y-linked)
- NR4A2 (nuclear receptor subfamily 4 group A member 2)
- ENPP4 (ectonucleotide pyrophosphatase/phosphodiesterase 4)
- TNNC1 (troponin C1, slow skeletal and cardiac type)
- H2AC6 (H2A clustered histone 6)
- H2BC5 (H2B clustered histone 5)
- TMEM100 (transmembrane protein 100)
- RPS4Y1 (ribosomal protein S4 Y-linked 1)
- MOXD1 (monooxygenase DBH like 1)
- TTN (titin)
- CSRP2 (cysteine and glycine rich protein 2)
- NEB (nebulin)
- ITGA4 (integrin subunit alpha 4)
- GEM (GTP binding protein overexpressed in skeletal muscle)
- KDM5D (lysine demethylase 5D)
- EIF1AY (eukaryotic translation initiation factor 1A Y-linked)
- CALCA (calcitonin related polypeptide alpha)
- UBE3C (ubiquitin protein ligase E3C)
- SLC2A3 (solute carrier family 2 member 3)
- IER5 (immediate early response 5)
- TXNRD1 (thioredoxin reductase 1)
- TCL1A (TCL1 family AKT coactivator A)
- LTBP1 (latent transforming growth factor beta binding protein 1)
- KIT (KIT proto-oncogene, receptor tyrosine kinase)
- SIK1 (salt inducible kinase 1)
- ODC1 (ornithine decarboxylase 1)
- H2BC12 (H2B clustered histone 12)
- ZBTB18 (zinc finger and BTB domain containing 18)
- PCDH9 (protocadherin 9)
- LHFPL6 (LHFPL tetraspan subfamily member 6)
- MEST (mesoderm specific transcript)
- MMP1 (matrix metallopeptidase 1)
- ATF3 (activating transcription factor 3)
- CLGN (calmegin)
- CALM1 (calmodulin 1)
- H2BC12L (H2B clustered histone 12 like)
- CKM (creatine kinase, M-type)
- CORO1A (coronin 1A)
- PEG10 (paternally expressed 10)
- WDTC1 (WD and tetratricopeptide repeats 1)
- ANXA3 (annexin A3)
- CDK19 (cyclin dependent kinase 19)
- CCND2 (cyclin D2)
- TSPAN8 (tetraspanin 8)
- SELENOP (selenoprotein P)
- TFF1 (trefoil factor 1)
- EPHA3 (EPH receptor A3)
- H1-2 (H1.2 linker histone, cluster member)

Decreased expression (61):
- ACAA2 (acetyl-CoA acyltransferase 2)
- ACTN1 (actinin alpha 1)
- ALDH7A1 (aldehyde dehydrogenase 7 family member A1)
- AQP3 (aquaporin 3 (Gill blood group))
- BST2 (bone marrow stromal cell antigen 2)
- CAPN2 (calpain 2)
- CD59 (CD59 molecule (CD59 blood group))
- COL3A1 (collagen type III alpha 1 chain)
- CXCL14 (C-X-C motif chemokine ligand 14)
- DCLK1 (doublecortin like kinase 1)
- DCUN1D4 (defective in cullin neddylation 1 domain containing 4)
- DFFA (DNA fragmentation factor subunit alpha)
- DRAM1 (DNA damage regulated autophagy modulator 1)
- EMP3 (epithelial membrane protein 3 (MAM blood group))
- FGFR2 (fibroblast growth factor receptor 2)
- FHL1 (four and a half LIM domains 1)
- GOLGA8A (golgin A8 family member A)
- GOLGA8B (golgin A8 family member B)
- GRWD1 (glutamate rich WD repeat containing 1)
- HLA-DRA (major histocompatibility complex, class II, DR alpha)
- HOXB7 (homeobox B7)
- HSD17B11 (hydroxysteroid 17-beta dehydrogenase 11)
- HSPB1 (heat shock protein family B (small) member 1)
- IFITM3 (interferon induced transmembrane protein 3)
- JADE2 (jade family PHD finger 2)
- KHDC4 (KH domain containing 4, pre-mRNA splicing factor)
- KRT17 (keratin 17)
- KRT18 (keratin 18)
- LAPTM4B (lysosomal protein transmembrane 4 beta)
- MAFB (MAF bZIP transcription factor B)
- MAGEA3 (MAGE family member A3)
- MAGEA6 (MAGE family member A6)
- MCAM (melanoma cell adhesion molecule)
- MFAP2 (microfibril associated protein 2)
- MOK (MOK protein kinase)
- MT1E (metallothionein 1E)
- MXRA7 (matrix remodeling associated 7)
- N4BP2L2 (NEDD4 binding protein 2 like 2)
- PKP4 (plakophilin 4)
- PLIN2 (perilipin 2)
- POLE2 (DNA polymerase epsilon 2, accessory subunit)
- PON3 (paraoxonase 3)
- PSD3 (pleckstrin and Sec7 domain containing 3)
- PSMB8 (proteasome 20S subunit beta 8)
- PYCR1 (pyrroline-5-carboxylate reductase 1)
- RCN1 (reticulocalbin 1)
- RGS10 (regulator of G protein signaling 10)
- SCGB1D2 (secretoglobin family 1D member 2)
- SCUBE2 (signal peptide, CUB domain and EGF like domain containing 2)
- SLC25A37 (solute carrier family 25 member 37)
- SLC29A1 (solute carrier family 29 member 1 (Augustine blood group))
- SLC39A8 (solute carrier family 39 member 8)
- SORBS3 (sorbin and SH3 domain containing 3)
- SPR (sepiapterin reductase)
- SRC (SRC proto-oncogene, non-receptor tyrosine kinase)
- TFAP2B (transcription factor AP-2 beta)
- TIMP1 (TIMP metallopeptidase inhibitor 1)
- TLR4 (toll like receptor 4)
- UBXN8 (UBX domain protein 8)
- XIST (X inactive specific transcript)
- ZFP36L2 (ZFP36 like 2 zinc finger CCCH-type)
